Srf-Dependent Mirna-Dependent Manner Huh-7 GSE116133 1
Homo sapiens, Enrichr library RNAseq Automatic GEO Signatures Human

Study: GSE116133
Set type: genes differentially expressed between conditions of a GEO RNA-seq study

Up-regulated or higher (250):
ABHD4, ADRA2C, AHNAK, AKIRIN1, AMOTL1, AMOTL2, ANAPC16, ANGPTL3, ANKRD1, ANP32E, ANXA3, ARF5, ARG2, ARHGEF28, ARPIN, ARPP19, ASB13, ATP6V1A, ATP8B2, ATXN1L, AVEN, B3GNT2, B4GALNT1, BEND7, BRI3BP,
BRINP3, BZW1, BZW2, C2CD5, C2orf68, C5orf15, C5orf24, C6orf62, C8orf33, CAB39L, CAMKK2, CANT1, CBX6, CCDC6, CCDC85B, CD2AP, CD81, CDCA4, CDCA7, CDK16, CDKN1C, CDV3, CHD1, CHML, CHTF8,
CILK1, CIPC, CNNM1, CNNM3, COL12A1, CPNE2, CPSF2, CRIM1, CSKMT, CSRP1, CTDSP2, CTNNBIP1, CXCL5, CXCL8, DAZAP2, DCTN5, DENR, DESI2, DLAT, DNAJC11, DNAJC9, DTYMK, DUSP3, DUSP4, EDC3,
EFEMP1, EIF2D, EIF5, ELF4, ERO1A, EXTL3, F2R, FAM20B, FAM217B, FASTKD5, FAT4, FST, FUCA2, FZD2, GALNT10, GALNT5, GAN, GJA1, GLCCI1, GNG12, GNG4, GPD2, GPER1, GRK6, H1-1,
H1-3, H1-4, H1-5, H2AC18, H2AC6, H2AZ2, H2BC26, H2BC4, H3C4, H4C4, HAUS4, HDLBP, HEPACAM2, HIPK1, HMX3, HOXA7, HPS6, HSF2, IGF1R, IGF2BP1, IMP3, INPP1, IRAK1, JCAD, KLF13,
KRT23, LAD1, LDAH, LPAR3, LUZP1, MAP1A, MAPK8, MAPKAPK3, MARCHF8, MDFIC, MDGA2, MEP1A, MGAT5, MIA2, MKRN1, MSRB3, MTCL1, MTMR1, MTR, MVB12B, MYD88, NAPRT, NGRN, NHEJ1, NHSL3,
NIP7, NIPA2, NXPE3, OSBPL8, OSTF1, OTUD6B, OVCA2, PALM2AKAP2, PAX6, PCMTD1, PCTP, PDGFC, PEX13, PHACTR2, PHF2, PLA2G12A, PLCH1, PLEKHA8, PLPBP, POMK, PPM1F, PRCC, PRELID3B, PROM1, PRR11,
PSMD10, PTPRJ, RAB3IP, RABEP1, RBBP5, RBMS2, RFWD3, RHOF, RNF144A, RP1-34B20.21, RP11-407N17.3, RP11-598P20.3, RP5-1187M17.10, RPF2, RTF1, SAMD4B, SAYSD1, SCGN, SCN9A, SEL1L3, SEMA3D, SENP1, SERINC3, SH3PXD2A, SHH,
SI, SLC1A3, SLC25A24, SLC35D1, SLC37A4, SLC39A14, SLC6A14, SLC7A5, SOX9, SPCS3, SPRING1, SRF, SRRD, SRXN1, STAG1, STARD10, STARD4, STAT5B, STK26, STX3, SYDE1, TAGLN, TAGLN2, TASOR, TBCEL,
TFAM, TGFBR3, TINAGL1, TMEM170A, TMEM219, TMEM41A, TMEM81, TMT1B, TMTC3, TNFRSF11B, TRAM2, TRIM23, TRIP13, TRUB1, TXNRD1, UBASH3B, VPS25, VPS36, VPS37B, WSCD1, YAP1, ZKSCAN1, ZNF362, ZNF664, ZWINT

Down-regulated or lower (250):
ABCA1, ABCB1, ABLIM3, ACAD11, ACBD5, ACSL1, ACSM2B, ADAM17, ADAM23, ADH1A, ADH1B, ADH1C, ADH6, AFM, AHSG, AKAP7, ALDH8A1, AMIGO2, ANO4, ANXA4, AOX1, APOBEC3C, APOBEC3F, APOC3, APOH,
ARG1, ASAH2, ATP2B4, ATRN, AVPR1A, BHLHE40, BNIP3, C1S, C4B, C8B, CACHD1, CC2D2A, CCDC183, CCDC191, CEACAM1, CES1, CETN2, CFAP44, CFHR1, CFHR4, CFI, CHST7, CLDN18, CP, CPM,
CPS1, CRIP2, CROT, CRYBG1, CYP1B1, DDIT4, DEPTOR, DMKN, DNAH1, DPYS, DSE, DUSP26, DZIP1, DZIP1L, EFNA1, EML6, ENPP3, EPO, EVA1A, FAM162B, FAM216A, FER1L4, G6PC3, GATM, GCNT1,
GCNT4, GDF15, GOLGA2P5, GPAM, GRK3, GSTA1, GUCY1A2, HABP2, HAMP, HCAR2, HCAR3, HERPUD1, HEY1, HOXD1, HP, HPN, HPX, HS3ST3A1, HSD17B2, HTRA3, HYDIN2, ICA1L, IFI6, IFT57, IFT70A,
IGFBP3, IGFBP4, IL1R1, IL1RAP, INHBE, IRF8, ITGB8, JUN, JUNB, KANK4, KCNC4, KIF5C, KLF10, KNG1, L3MBTL3, LDHA, LDLRAD4, LGI2, LGI4, LGR5, LIF, LIMCH1, LIPA, LOXL4, LRRC31,
LRRC37BP1, LZTFL1, MAFB, MBOAT4, MEGF10, MGAM2, MUC15, MXI1, MYCN, MYOF, NAT1, NAV3, NCKAP5, NEDD9, NFKBIZ, NKD1, NOTCH3, NPTX2, NRP2, NT5E, NUPR1, OAT, P4HA1, PARP9, PCDHGA5,
PCSK6, PDGFRA, PDGFRL, PDK1, PFKFB4, PGLYRP2, PHKA2, PIGZ, PITX2, PLAU, PLEKHA2, PLIN2, PLPPR3, PLPPR5, PNCK, PNPLA3, POLN, PPFIA4, PPP1R3C, PRUNE2, PTPRM, RASGRP3, RECK, RIT1, RNASE4,
RND2, ROS1, RP11-111F5.2, RP11-404G16.2, RPGRIP1L, RTN4RL2, S1PR1, SCARB2, SCN1B, SEMA4B, SERPINA3, SERPINA7, SERPINE1, SHLD2P1, SLC16A3, SLC22A9, SLC26A3, SLC2A14, SLC43A3, SLC5A12, SLC6A4, SLC6A8, SLC7A2, SLCO1B3, SLCO2A1,
SLFN11, SMAD6, SMAD9, SNCAIP, SOCS3, SPAG4, SPON2, SRGAP3, SSTR2, STAT3, SYNE1, SYT12, SYTL2, TBC1D8, TBC1D9, TBL1X, TDP2, THBS1, TM4SF4, TMCC1, TMEM150C, TMEM9, TNFRSF19, TP53BP1, TRHDE,
TRIM14, TUBB8B, TXNIP, UGT1A1, UGT1A6, UGT1A8, UGT2B4, UNC5B, UNC93A, USP44, UTS2R, VNN3P, XDH, ZNF320, ZNF432, ZNF525, ZNF550, ZNF551, ZNF610, ZNF626, ZNF708, ZNF781, ZNF790, ZNF84, ZNF875
